Organism: Homo sapiens
Source: Enrichr library LINCS L1000 Chem Pert
Set type: genes differentially expressed after treatment with a drug or compound
Resource: https://clue.io/

Up-regulated or higher (27):
SNHG20, DPYD, HLF, ASAP2, CLDN7, EFCAB11, ARHGAP35, CDKN2D, CDHR1, RRAGA, ITM2B, ATP6V1E1, KIF18B, KIRREL1, ARHGAP28, ATF1, CEP97, AMDHD2, ADH5, ARL6IP4, BAHCC1, HIC2, APOE, HNRNPH3, KCNJ12,
AKT1, AHNAK

Down-regulated or lower (8):
- AURKA (aurora kinase A)
- FGF2 (fibroblast growth factor 2)
- GINS2 (GINS complex subunit 2)
- HDGFL3 (HDGF like 3)
- HGD (homogentisate 1,2-dioxygenase)
- MTCL1 (microtubule crosslinking factor 1)
- REEP4 (receptor accessory protein 4)
- YRDC (yrdC N6-threonylcarbamoyltransferase domain containing)

Set: CPC009 PC3 24H-BRD-K65148867-10.0
